Gene set: SCNN1A knockdown 96h PC3
Species: Homo sapiens
Database: Enrichr library L1000 Kinase and GPCR Perturbations
Set type: genes differentially expressed after knockdown, knockout, mutation or overexpression of the named gene
Resource: https://clue.io/

Up-regulated or higher (300):
LAD1, NOP14-AS1, OR7E24, CHRNB3, ULK4, SPIN2A, IL37, PCDH7, H3C12, ZNF224, ANGPT1, NHLH1, B3GALT5, ZNF749, PAQR5, MAML3, RXFP3, MYOG, GTPBP10, RPS3A, PCDHGA11, DKFZP434C153, RPL17, SLC6A5, GPR31,
RPS14, CCT8L2, TAS2R14, RPL7, RPA4, WWC1, COL4A4, VENTX, ARL4D, CADPS, SCN11A, RHO, LATS1, REST, IFNW1, SBNO2, SIRT4, PFKFB4, PVR, ZNF440, RAD21L1, MAPKAPK5-AS1, NOX3, PTCRA, CYP2R1,
USP20, TEX12, NUDT7, INVS, POFUT2, TBX5, F2RL3, SLC4A5, KRT19P2, RPS6, FBXO4, LOC100130741, KRT32, ZBTB7A, WSCD2, FDPS, PPARD, TAS2R8, RAVER2, CCDC186, CCDC71, ARID5B, RAN, FUT2, JPH2,
GP6, KLHL29, LOC100127886, PRO2012, KCNK13, SLC66A3, C2CD2L, MAPK8, FAM153A, MUC3A, LINC00474, PRDM2, WDR55, TAS2R13, PKNOX1, CHRNA6, FMO6P, ITGB1, MYO7B, H2AC16, TBX4, ERICH1, H2AC4, SPATA31F2P, DSCR4,
PROP1, SYCE1L, CRYBB1, ATP8B3, SQSTM1, ZNF234, OR11A1, NRP2, CHST5, YJU2B, TRIM46, SH3BP2, SUGP2, CCKAR, TAS2R1, RASGRF1, KIFC3, RBM5, L3MBTL1, IFNA8, PKD1L1-AS1, FOXN2, NPHP1, OR7A10, SCAPER,
H2BC17, BACH1, HNF4G, SPICE1, KSR1, NYX, CHRND, INE1, PI15, GARNL3, CATR1, ZSWIM1, P2RX2, SLC25A30, KCNK7, MROH9, DHRS7, PIK3CB, CDH9, CLCN5, OR2W1, OR7E19P, MAST1, OR2J3, CLCA3P,
SCAND2P, OR7E87P, MIER2, SLC39A9, LRCH4, AKIRIN2-AS1, COPE, MCF2L2, MSH4, HRH4, MED6, GPR12, XIST, INPP5B, ADAMTS6, SEC14L4, SLC15A1, TGFBR1, ITGB3, TMEM8B, CCNK, CHRNE, TRIP11, BAIAP2L2, HOXA6,
IL4R, PCDHB8, GAD2, APOL5, TRPC5, F2RL2, NFKB2, PAX4, ADRA1B, RPE65, MAP2K7, LCOR, MSTN, ZKSCAN8, YTHDC1, GCKR, NEU2, ASCL2, DRD2, C2orf72, MGC13053, PRDM5, BTC, CPNE7, TRPV5,
ATP6V0A2, RUNX1, ENGASE, KPLCE, ATP6V1D, EXTL3, OR10H2, BMP1, BAZ2A, SNX27, ALOXE3, SLC38A7, TAAR2, MUC8, RPS9, KCNJ5, OR2J2, MAGEB4, PPIA, CFAP74, VAV2, RNF170, RORC, BPNT1, TRIM15,
ATP11A, LY6G6E, CNR1, KLK15, SOX14, RGS6, DCAF1, MINAR1, TSPAN2, GGTLC2, SH2D3A, OCLM, ABCG4, MINDY2, KCNC2, PSG3, SLC5A4, AP4E1, TAS2R16, PCDHGB5, CCDC144A, ZNF157, ASIC3, PTPRJ, GAPDH,
TRAPPC3, SLC9A3, PRR14L, HHLA1, DELEC1, FLJ11710, CMKLR2, PRDM9, TREX2, CDY1, XYLB, H4C1, RGS14, TNFRSF13B, FCGR1A, PPARA, KRT35, ADPRH, KRTAP4-7, PCDHGA1, GPATCH4, LCAT, FFAR3, ZNF480, KCNV2,
MYCNOS, TTC22, CORO7, PSORS1C1, OR7C2, GCNT4, OR7A17, TTC23, RAB9BP1, FSCN2, TP53AIP1, DYM, GHSR, ZNF207, ETV3, SPPL2B, COLEC10, PRG3, GAS8-AS1, N4BP2L2-IT2, SLC18A3, XCR1, RPL5, MCM3AP, EDA

Down-regulated or lower (300):
LAP3, ZIC4, SPACA1, TUB, CDKL2, HS2ST1, UCP1, ZNF174, DMC1, INTS14, GP2, GLP2R, ST7L, GNPDA1, CDK13, C16orf95, CFAP68, REG1CP, ACKR2, ARR3, CYP2D6, HSPA1L, SLC5A5, GNL3LP1, THNSL1,
C10orf95, MRPS2, SAGE1, ADRA1D, PKMYT1, PCDHA3, PSG11, MTMR8, E2F2, ADRB1, NUP54, GABRG3, NOL10, ZNF142, CYP2U1, CST8, PPM1G, TNP2, PKD2L1, GALK2, RPL3L, ITSN1, ATP2A1, PLAA, ZC3H7B,
SMG7-AS1, MTSS2, GPR27, NRF1, LPAL2, CLCC1, CAPN11, MIP, BAHD1, ZNF132, MAG, COPS7B, POLQ, POFUT1, TPM3, LCMT2, KCNA2, PLA2G2F, NRAP, TSSK1B, RPL6, SIRPB1, ABCC8, UCP3, TSPY1,
PIGO, THRB, ADAM5, PDE11A, MON1B, PDE6H, FGF23, CATSPERG, ADCK2, BAG3, MT1H, HOXB1, NRL, LZTR1, FLT1, AKAP5, LINC00588, IGHV5-78, PART1, ZNF280B, ZNF221, SMG6, FOXC2, TRBV10-2, LRRC40,
CDK3, SYN3, USP2, CSNK1G1, RBMY2FP, BMP15, PDX1, CLDN11, AMELX, DHODH, RFC1, IFNA6, FOXRED2, KCNC4, TBCE, KCTD7, TCP10L3, CYLC2, EFR3B, RPS19, NPVF, COG4, DUSP13B, APBB1, FRS3,
CXCR3, ACTN2, GPR135, CD320, RBM34, PACC1, TIMELESS, BTN2A3P, PKLR, PLXDC1, SLC66A1, ADAM3A, MEGF8, DRP2, AFF3, KLHL22, MTERF4, TEX28, DLGAP2, KALRN, ESPL1, SIRPG, OXT, AMHR2, ISG20L2,
SPAG5, KIR3DX1, ADCY10, RAB27A, DDO, EFNA2, ADAM18, TBL1Y, ACD, ZNF442, ADAM22, DLD, PBOV1, ZFR2, LOC100287483, SURF2, PLA2G2E, UBE2D4, TNFSF12, CACYBP, RAD54L, GPR50, ZNF257, UBC, CYP2A7P1,
NECTIN1, E2F1, CCAR2, NOS1, CNGB3, RORB, PYGM, KIF25-AS1, IL16, XRCC6, LRRN2, RS1, RARA, DDX28, MMP16, HAT1, LY9, KDM8, IL12RB1, PELP1, CHEK2, LSM5, COPS8, OR10C1, PAOX,
SLC9A7, LCN1, CYLC1, OR2B6, KIF3C, CXCR6, THOC5, PDZD7, RITA1, ZNF79, AMBRA1, MTNR1A, DTNB, RBM19, CNTFR, CDC25C, TBX21, GSN-AS1, TULP1, ORC2, RFX3, STX11, GSTT4, APOF, CCDC22,
LUZP2, TRPC7, IRAK4, NRG2, RFC5, SCTR, GPR52, SEMG1, PHF8, CACNG5, UBOX5, AURKC, FSTL4, CROCC, THAP11, PSTPIP1, PGAM2, CEMP1, AGRP, TAS2R7, SLC22A7, MILR1, SIRT5, KLRG1, ORC3,
KIR2DS3, CRYGD, OR5I1, GVINP1, ABCD1, NFATC4, KIR2DS1, MUSK, INTS5, HRH2, LRP6, UBE2O, ADAM20, H1-1, PPIL2, GBX2, KAZALD1, PLA2G3, MYOZ1, ADARB2, LRAT, SNTB2, FGF6, GIN1, GABRA3,
PDE12, PDE6A, LOC100131510, RCVRN, ACSBG2, SLC1A7, ANKRD26, WNT8B, TMEM109, ATXN3L, OPRM1, AP4S1, TEX13B, ZNF613, GIMAP4, DAB1, TMEM50A, GPR4, TROAP, MYOC, SIK2, NAA16, ESRRB, SCNN1D, GRAP
